Age-Associated Changes Uterus Decidua GSE98901 2
Mus musculus, Enrichr library RNAseq Automatic GEO Signatures Mouse

Study: GSE98901
Set type: genes differentially expressed between conditions of a GEO RNA-seq study

Up-regulated or higher (250):
Abca5, Abcb1b, Adamts16, Adra1b, Akr1b1, Akr1b7, Alcam, Aldh1l1, Alox5, Amfr, Anpep, Apobec3, Aqp8, Arg1, Arg2, Asprv1, Atm, Atp10b, Atp1a3, Atp2b1, B3gnt8, Bambi, Bloc1s2-ps, Bmp2, C3,
Ca12, Cbln1, Ccr1, Cd24a, Cdc25c, Cdh11, Cdr2, Ceacam10, Ceacam18, Cgref1, Chd9, Chl1, Ckmt1, Clca3b, Clu, Cnbd2, Coch, Col5a3, Col6a5, Cryab, Csf1, Ctsw, Cyc1, Cyfip2, Cyp26a1,
Cyp26b1, Cyp2j11, Cytip, Des, Dhcr24, Dio2, Dpf1, E2f2, Ebpl, Efemp1, Egln3, Ehf, Elapor1, Emcn, Epb41l3, Erich2, Erv3, Evi2, Evl, Eya2, F3, Fam111a, Fam13a, Fcgbp, Fdps,
Fermt1, Fitm2, Fosl1, Foxq1, Gabrp, Gad1, Gapdh, Gas2l3, Gipr, Glcci1, Gm10053, Gm12696, Gm15429, Gm4204, Gm9403, Gnptab, Gpr151, Guca2b, Gusb, Hacd1, Hal, Hapln1, Havcr1, Hdc, Hecw2,
Hmga2, Id1, Ifitm3, Il4ra, Irak3, Itga11, Itgal, Itgb2, Jph1, Jph2, Jsrp1, Kash5, Kazald1, Kcne2, Khdc1c, Khdrbs3, Klk9, Klra7, Krt23, Lama3, Lamb3, Lck, Lcn2, Ltf, Mal,
Mal2, Mall, Map3k9, Mapkapk3, Med27, Mex3a, Mgam, Mmp13, Mmp2, Mmp7, Mrap, Mtx2, Muc1, Muc20, Muc4, Myo18b, Myo5c, Myocd, Ndp, Ndufs1, Nectin4, Nfatc2, Nfe2l3, Npnt, Nrg2,
Nrgn, Nup37, Olfm1, Orm1, Orm2, Oxct1, Pank1, Pappa, Paqr5, Pax8, Pck2, Pclaf, Pcsk5, Pdpn, Phyh, Pigr, Pinlyp, Pkp1, Plce1, Polh, Polr2l, Ppp3ca, Prap1, Mbp, Prg4,
Prkg2, Prxl2a, Psmb8, Psmd2, Ptgs1, Ptms, Ptprg, Rab27b, Rab4a, Rbms3, Rdh10, Reep1, Rgs9, Robo2, Rpa3, Rpl27a, Rtkn2, Rxfp2, S100g, S1pr3, Saa3, Sap30, Sema3c, Serpina1e, Serpinb1a,
Sftpd, Sh2d2a, Sidt1, Slc15a3, Slc25a5, Slc26a4, Slc28a2, Slc28a3, Slc2a1, Slc39a8, Slc44a3, Slc6a6, Smim26, Socs2, Sprr1a, Sprr2d, Sprr2f, Sprr2g, St14, Stbd1, Steap1, Stk38l, Sult1d1, Tacstd2, Tafa5,
Tcam1, Tcf7, Tgm6, Thpo, Timp1, Tmem45b, Tmprss4, Tnfrsf26, Tnfsf13, Tnfsf4, Tnn, Tpd52l1, Trpm6, Trpv6, Tspan1, Tspan7, Tspan8, Tspyl5, Ttc21b, Uck2, Vdr, Vtcn1, Vwa1, Wfdc2, Zhx3

Down-regulated or lower (250):
Nopchap1, Prex2, Gm6882, Fblim1, Gm21378, Usp27x, Lmntd2, Tnfrsf9, Hemgn, Txlnb, Cgnl1, Slc16a13, Stab2, Prl2c5, GM9864, Gcnt2, Gm14399, Arhgef2, Sytl4, Gga2, Rab3gap1, Kel, Asap1, Amot, Pkp3,
2610008E11Rik, Gm42927, Trim55, Stard10, Spats2, Sycp1, Spata31f1b, Crispld2, Gm3055, Asz1, Fbxo32, Ppp2r2c, Gab1, Ftl1-ps1, Rasgrf1, Taf7, Sycp2, Nr1i2, Chrdl2, E4f1, Fbxo27, Hbb-y, Crybg3, Sult1e1, Impg2,
Abhd3, Lcor, Hba-x, Mast4, Aoc1l2, Dhrs3, Osbpl10, Serpine1, Ermap, Gm8206, Hmox1, Zmat1, Irs3, Foxo4, Zfp229, Magea9, Spef2, Rasgef1b, Fchsd2, Prl7c1, Tinagl1, Gpat3, Slc25a37, Arhgap31, Thrb,
Pate11, Ttc33, Bend5, Kcnk6, Gm42878, Zfp868, Fam78b, Sptb, Zfp488, Prkce, Pde1b, Dsp, Gm2011, Dsg2, Pdlim2, Ppp1r3f, Oscp1, Phactr1, Als2cl, Nos1, Spaca6, Wdr31, Gm5133, Slc6a15, Plekha2,
Prl7a1, Zfp982, Arrdc3, Noct, Chp2, Nuak1, Mgst2, Prl3b1, Tcf7l2, Cyria, BC052040, Frmd4a, AU015836, Plekhh1, Meltf, Csf2ra, Gpr137b, Pate12, Pla2g4d, Tpbpb, Aoc1l1, Slc36a1, Man1a, Fn1, Rpl19-ps11,
Zfp433, Golm1, Slf2, Sun1, Arhgef11, Btg2, Hbb-bh1, Cnst, Cited2, Endou, Ankrd16, Tmem132e, Mylip, Mycbpap, Igf1r, Epb42, Tgfbr3l, Tgm2, 3425401B19Rik, Qtrt2, C5ar2, Gnal, Erbb3, Sdk2, Dnase1l3,
Gm14735, Ackr3, Ccdc170, Pik3ap1, Ackr2, Smarca1, Eps8l2, Pwwp4a, Psg29, Plau, Myo1b, Peg10, Adgrg6, Cd83, Gm14644, Tpcn1, Fgd1, H3c15, Pltp, Git2, Peg3, Pwwp3b, Taf9, Triml2, Kndc1,
Psg20, Aplp2, Atp9a, Arid3b, Sct, Sele, Pik3r6, Ndrg1, Lepr, Slc38a6, Pdgfrb, Uba6, Llgl2, Rgs5, Tbc1d16, Niban1, Pecr, Itgb4, P3h2, Fndc3c1, Gm20784, Lama4, Adgre5, Daam1, Gm14421,
Tfpi, Prl8a9, Nid1, Meis2, Amotl2, Zfp811, Pcsk6, Mmp28, Afmid, Slc25a21, N4bp2, Prl7d1, Cables1, Clec1b, Slc4a1, Prl2c1, Adtrp, Enpep, Gcnt1, GM10040, Serpinb9e, Pde10a, Psd4, Gm10693, Hrh2,
Nek6, Lamb1, Cul7, Prl7b1, Vwf, Crim1, Cdc42se1, Cacnb1, Grem2, Lgals9, Ppp2r3a, Tpbpa, Slc35e3, Adcy7, Pappa2, Spta1, Plscr2, Plpp6, Fnd3c2, Cbx7, Atp1b1, Zc3h7a, Arhgef6, Flvcr2, Acp7
